# BRD-K43620258_3,5-dichloro-2-hydroxy-N-(2-methoxy-5-phenylphenyl)benzenesulfonamide_A549_6.0_h_80.0_um

Organism: Homo sapiens
Source: Harmonizome dataset LINCS L1000 CMAP Signatures of Differentially Expressed Genes for Small Molecules
Set type: small molecule perturbation
Association: gene-small molecule associations by differential expression of gene following small molecule perturbation
Measurement: gene expression by L1000 assay

Increased expression (80):
1060P11.3, ANPEP, ARMCX1, ATF3, AZGP1, BGN, BTG1, BTG2, CADM1, CCL4, CCNL1, CLIC5, CXCL2, CXCL8, DDIT4, DEPP1, DGKZ, DNAJB1, DNAJB2, DUSP1, EGFL6, ENG, EPB41L3, ETS2, FOSB,
GADD45A, GAREM1, GAS6, H1-2, H2AC6, H2BC12L, H2BC8, HBB, HCAR3, HSPA6, HSPH1, IDO1, IRAG2, IRF1, JUN, JUNB, JUND, KCNJ2, KLF2, KLF4, KLF5, KLF6, LGALS4, MAFF, MMP12,
MYO15B, NEAT1, NFIL3, NFKBIA, NPIPB3, NR4A1, OSBPL10, PDE4C, PLD3, PLXNB2, PMAIP1, PPP1R15A, PRKD2, PTGS2, PYCARD, RAPGEF5, SCGB1D2, SFN, SLC75A1, STC1, TLR4, TNFAIP3, TRA2A, TRIB1, TSC22D3,
TWIST1, XIST, ZFP36, ZFP36L2, ZNF91

Decreased expression (126):
- ABCE1 (ATP binding cassette subfamily E member 1)
- ACOT9 (acyl-CoA thioesterase 9)
- ACTN1 (actinin alpha 1)
- AKAP7 (A-kinase anchoring protein 7)
- AMD1 (adenosylmethionine decarboxylase 1)
- ANXA5 (annexin A5)
- ANXA7 (annexin A7)
- ARF4 (ARF GTPase 4)
- ARL6IP5 (ARF like GTPase 6 interacting protein 5)
- ARPC5 (actin related protein 2/3 complex subunit 5)
- ASPH (aspartate beta-hydroxylase)
- ATP6AP2 (ATPase H+ transporting accessory protein 2)
- ATP6V1D (ATPase H+ transporting V1 subunit D)
- B3GNT1
- BNIP3L (BCL2 interacting protein 3 like)
- CALU (calumenin)
- CAPZA2 (capping actin protein of muscle Z-line subunit alpha 2)
- CASK (calcium/calmodulin dependent serine protein kinase)
- CCNA2 (cyclin A2)
- CCNC (cyclin C)
- CCNG1 (cyclin G1)
- CCT2 (chaperonin containing TCP1 subunit 2)
- CD59 (CD59 molecule (CD59 blood group))
- CDC123 (cell division cycle 123)
- CDC25A (cell division cycle 25A)
- CDCA4 (cell division cycle associated 4)
- CENPA (centromere protein A)
- CMTM6 (CKLF like MARVEL transmembrane domain containing 6)
- COPS4 (COP9 signalosome subunit 4)
- CORO1C (coronin 1C)
- COX11 (cytochrome c oxidase copper chaperone COX11)
- CRIP1 (cysteine rich protein 1)
- CRK (CRK proto-oncogene, adaptor protein)
- CSGALNACT1 (chondroitin sulfate N-acetylgalactosaminyltransferase 1)
- CTSB (cathepsin B)
- DCK (deoxycytidine kinase)
- DIMT1 (DIM1 rRNA methyltransferase and ribosome maturation factor)
- ECI2 (enoyl-CoA delta isomerase 2)
- EMP3 (epithelial membrane protein 3 (MAM blood group))
- FASTKD5 (FASTK mitochondrial RNA regulator 5)
- FBXO21 (F-box protein 21)
- FCGBP (Fc gamma binding protein)
- G3BP2 (G3BP stress granule assembly factor 2)
- GDE1 (glycerophosphodiester phosphodiesterase 1)
- GDI2 (GDP dissociation inhibitor 2)
- GET1 (guided entry of tail-anchored proteins factor 1)
- GOLGA7 (golgin A7)
- GRSF1 (G-rich RNA sequence binding factor 1)
- HACD2 (3-hydroxyacyl-CoA dehydratase 2)
- HACD3 (3-hydroxyacyl-CoA dehydratase 3)
- HAT1 (histone acetyltransferase 1)
- HDAC2 (histone deacetylase 2)
- HIGD1A (HIG1 hypoxia inducible domain family member 1A)
- HLTF (helicase like transcription factor)
- HOXC6 (homeobox C6)
- HSD17B11 (hydroxysteroid 17-beta dehydrogenase 11)
- HSD17B12 (hydroxysteroid 17-beta dehydrogenase 12)
- HSPA14 (heat shock protein family A (Hsp70) member 14)
- ID2 (inhibitor of DNA binding 2)
- IDI1 (isopentenyl-diphosphate delta isomerase 1)
- IPO5 (importin 5)
- IQGAP2 (IQ motif containing GTPase activating protein 2)
- JPT1 (Jupiter microtubule associated homolog 1)
- KDELR2 (KDEL endoplasmic reticulum protein retention receptor 2)
- LAMC1 (laminin subunit gamma 1)
- LAPTM4B (lysosomal protein transmembrane 4 beta)
- LBR (lamin B receptor)
- LIPA (lipase A, lysosomal acid type)
- LYPLA1 (lysophospholipase 1)
- ME1 (malic enzyme 1)
- MGAT2 (alpha-1,6-mannosyl-glycoprotein 2-beta-N-acetylglucosaminyltransferase)
- NUSAP1 (nucleolar and spindle associated protein 1)
- OXTR (oxytocin receptor)
- PALLD (palladin, cytoskeletal associated protein)
- PGK1 (phosphoglycerate kinase 1)
- PLK1 (polo like kinase 1)
- PNMA1 (PNMA family member 1)
- PPP2R3C (protein phosphatase 2 regulatory subunit B''gamma)
- PPP6C (protein phosphatase 6 catalytic subunit)
- PRDX3 (peroxiredoxin 3)
- PRDX4 (peroxiredoxin 4)
- PRKCA (protein kinase C alpha)
- PRKD3 (protein kinase D3)
- PRNP (prion protein (Kanno blood group))
- PROM1 (prominin 1)
- PRORP (protein only RNase P catalytic subunit)
- PSPH (phosphoserine phosphatase)
- RAB22A (RAB22A, member RAS oncogene family)
- RCHY1 (ring finger and CHY zinc finger domain containing 1)
- RCN2 (reticulocalbin 2)
- RDH11 (retinol dehydrogenase 11)
- RHOA (ras homolog family member A)
- RPS11 (ribosomal protein S11)
- RRP1B (ribosomal RNA processing 1B)
- SACS (sacsin molecular chaperone)
- SCD (stearoyl-CoA desaturase)
- SEC23A (SEC23 homolog A, COPII component)
- SEC23B (SEC23 homolog B, COPII component)
- SELENOT (selenoprotein T)
- SEPHS1 (selenophosphate synthetase 1)
- SNX6 (sorting nexin 6)
- SORD (sorbitol dehydrogenase)
- SPCS1 (signal peptidase complex subunit 1)
- SPTLC1 (serine palmitoyltransferase long chain base subunit 1)
- SRP72 (signal recognition particle 72)
- SRPRB (SRP receptor subunit beta)
- SRPX (sushi repeat containing protein X-linked)
- SSR1 (signal sequence receptor subunit 1)
- STAT3 (signal transducer and activator of transcription 3)
- STOM (stomatin)
- SUB1 (SUB1 regulator of transcription)
- TBC1D4 (TBC1 domain family member 4)
- TM9SF2 (transmembrane 9 superfamily member 2)
- TMEM135 (transmembrane protein 135)
- TMEM168 (transmembrane protein 168)
- TMX1 (thioredoxin related transmembrane protein 1)
- TNFRSF10B (TNF receptor superfamily member 10b)
- TOMM20 (translocase of outer mitochondrial membrane 20)
- UAP1 (UDP-N-acetylglucosamine pyrophosphorylase 1)
- UBE2E1 (ubiquitin conjugating enzyme E2 E1)
- UBE3C (ubiquitin protein ligase E3C)
- VAPB (VAMP associated protein B and C)
- VCAN (versican)
- YTHDF1 (YTH N6-methyladenosine RNA binding protein F1)
- YWHAB (tyrosine 3-monooxygenase/tryptophan 5-monooxygenase activation protein beta)
- ZMYND11 (zinc finger MYND-type containing 11)
